Organism: Homo sapiens
Source: Harmonizome dataset LINCS L1000 CMAP Chemical Perturbation Consensus Signatures
Set type: small molecule perturbation
Association: gene-small molecule associations by differential expression of gene following small molecule perturbation
Measurement: gene expression by L1000 assay

Increased expression (201):
APOE H2AC14 EMP3 CHRNA9 PXMP2 SAP30BP MDK RASSF1 MOB3B CGA STK16 SNTA1 CITED1 H2AC13 COL9A3 TCTN1 WDR25 TCTN3 CIDEA NDUFB11 TSPAN1 MGP DPM2 SULT1B1 B3GALT5
HYDIN EDN3 PLA2G10 ADGRL3 ZNF771 SCAND2P MIA NOD1 ING4 PLGRKT NME4 DNAJC7 CHRNA6 CYBA ANO10 BAG1 DSN1 ISG20 SPINK5 TXLNG RPL13P5 LAGE3 ADTRP MPV17 LRP2
CAMK1 TXNRD3 SIVA1 LINC01587 RAB5IF LYPLA2 S100B TPSG1 TRMT2B PRKAG1 VWA5A PRIM1 MXD4 PLA2G4A EMC9 BBLN RHOC ABHD5 PITPNC1 MZT2A TREM2 CDCA4 SLC22A6 MRPL23 PIGT
KCNAB3 MLN GGT5 NAGPA BIN3 ADPRH VWA7 FGF1 TEX10 DHX8 ADCYAP1R1 PPP2R2D GPS1 GALNT12 CYB561D2 FZD2 DECR2 MYCNOS CIB2 LMO2 SLC39A1 TPSAB1 CCNJ NKX2-5 SCAND1
RAB40AL SLC16A6 TP53TG1 RBMS2 NDUFA9 OXLD1 LYRM9 PI15 NCAPH PDK3 IGSF1 COQ4 SCNN1B LGALS9 CLTB DIO2 HOXA5 CTSC FPR3 VPS11 H2AC8 DHX58 LUZP4 CAPN6 DGKQ
ZNF785 WIF1 ELP5 CST6 GDNF RYR3 CHRNA1 CXCL14 STRA6 CHEK2 ATP8B4 H2BC3 FLAD1 FAM215A ABHD17A ZBTB33 MCHR1 KCNE1 AQP7 ADAM28 NUDT18 ACTL8 PIERCE1 FAM90A1 VAMP5
TRMU MT4 GPX4 TMT1A TMED3 GJA4 IL17RB HDAC11 LIPF SLC7A10 BCL7C TRNAU1AP FZD8 HMGA2 SMPD2 EVA1B ARSB MGAT4A RSPH14 PSPN TESC RETREG1 TYROBP CDKAL1 ACSBG1
GSTT2 TYRP1 HYI CA8 FAR2 CD1C CENPX TPH1 FOXC2 PDCD6 SYTL2 TPK1 IFT52 MAPK3 CRABP2 RALGAPB TAPBPL NECAB3 RPL13A PHB2 GDAP1 COLGALT2 KCNMB4 MREG APRT
DIPK2B

Decreased expression (203):
ZBTB18 ATP11B LRRC8D COL11A1 TBC1D4 RAB6A RAP1A PRKCI PID1 EFCAB14 MCFD2 CCND1 NOAZFP ACTL6A MEST KRTAP1-1 ATP13A3 PPFIA1 HSD17B4 CHST1 WT1 LRRC2 AKAP9 SLCO1B3 DPYSL3
OXSR1 FGF7 CDK14 HNRNPH3 AMIGO2 CYP3A7 MPZL1 SLC38A4 PPP1CB JAG1 GLS TSPYL5 AKAP11 API5 ALCAM TOP2A DOK4 KLK10 COL5A1 MED20 HNRNPA2B1 DGKI TDO2 FH PRND
EPB41L2 PKM CEP192 DST APOF LRP6 SH3BP4 IBTK FAM30A SLC38A2 SARS1 ZNF146 OTUD4 RALBP1 BCHE DHPS YES1 WIZ INTS8 N4BP1 CPSF4 F2 B3GALT2 PCYOX1L LIMK2
EIF4A2 BICD1 ROCK1 USP25 SHISAL1 SMC3 KNG1 PRRC1 ZNF813 BICRAL LRRC15 MAP3K4 NPTN CYP2D7 PLAAT1 KCND2 CREB3L1 NRG1 FHOD3 GLS2 SEMA3C USP22 CRMP1 DUSP7 DSG2
CYP2C19 YTHDC1 MYLK TCF4 IL15 HIPK1 MAPK6 RSF1 ATRN ZFPM2 MSH6 MAPK1IP1L MAP4K5 SCGB2A2 AKT3 SLC22A1 MBNL1 NMNAT2 APOA1 CAMSAP2 SUGP2 HADHB DPYD KLF11 SLC38A1
H2AZ2 RCOR1 CCDC90B MARCKS TP53BP1 NUMB TLE4 RECK PRKACA GPSM2 SUSD6 PLPPR1 DEPTOR RASSF2 CHTOP LMO7 ATMIN APCS BAHD1 PRMT2IP CDH13 SRD5A1 ACVR2A SORL1 PHKB
FAM3C TAF2 RPL39L APOBEC3A DGKB PDGFRA CALB1 TTR NAA50 AFDN-DT RGN FBXL5 FOSL2 SMCO4 RDH11 ESF1 NID1 PTH2R CNPY3 LBH PACS1 RAD21 PLXNB2 ARL4D CDH11
SLC12A8 ZNF692 C1GALT1 TMPRSS4 LPA VPS52 VPREB1 FTH1 SLC10A1 CNKSR1 CFTR SOS2 GADD45A EMC2 TM2D3 AGXT PPP1R12A GABRB3 SPIN1 USP32P2 WWC2 SYPL1 KIF3C DRD1 TREM1
DNAJC13 MAP9 KDELR2

Gene set: BRD-K23405268
